CPC006 DV90 6H-curcubitacin i-10.0
Homo sapiens, Enrichr library LINCS L1000 Chem Pert

Set type: genes differentially expressed after treatment with a drug or compound
Resource: https://clue.io/

Up-regulated or higher (83):
AAK1, ACO2, ACTG1, ADH5, ANGPTL2, ANP32E, ANXA2P1, ANXA2P2, AQP1, ASB4, ATP2A3, BAZ2A, BOP1, BSPRY, BTBD2, C11orf71, C6orf62, CA14, CA4, CACNG4, CACNG5, CAPN10, CAPRIN1, CCDC59, CCDC91,
CCL25, CD7, CDHR1, CENPC, CEP72, CETN1, CHD8, CMAS, COPS7B, CRYGB, CRYGC, CTTN, CYLD, DBH, DICER1, DKK3, DLEC1, DNTTIP2, DTNA, EIF4B, EPOR, FBXL12, FNDC4, GPC1, GPSM3,
HAVCR1, HDAC6, HEBP1, HNF4G, HSP90B1, IGKC, ITGB1, ITGB3BP, ITGB5, LAP3, MAMLD1, MARS1, MVB12B, NFKBIA, NOX4, NPRL3, NRXN3, PPP1CC, PRCP, PTK2B, REEP5, REG1CP, RERE, RGS2, SH3BP5,
SLC27A3, SOS2, SPICE1, TAX1BP1, TBC1D1, TCERG1, TM4SF1, TRIM13

Down-regulated or lower (55):
- PCM1 (pericentriolar material 1)
- GAS6 (growth arrest specific 6)
- RASGRF1 (Ras protein specific guanine nucleotide releasing factor 1)
- H2BC8 (H2B clustered histone 8)
- ACTL7A (actin like 7A)
- IMPG1 (interphotoreceptor matrix proteoglycan 1)
- PTGS1 (prostaglandin-endoperoxide synthase 1)
- AHNAK (AHNAK nucleoprotein)
- CHEK2 (checkpoint kinase 2)
- CLN3 (CLN3 lysosomal/endosomal transmembrane protein, battenin)
- ATXN7L1 (ataxin 7 like 1)
- IDE (insulin degrading enzyme)
- CTNNA1 (catenin alpha 1)
- COPB2 (coat protein complex I subunit beta 2)
- GFAP (glial fibrillary acidic protein)
- NGRN (neugrin, neurite outgrowth associated)
- PLPP1 (phospholipid phosphatase 1)
- CDK10 (cyclin dependent kinase 10)
- HOOK1 (hook microtubule tethering protein 1)
- BRCA2 (BRCA2 DNA repair associated)
- RETREG2 (reticulophagy regulator family member 2)
- CACYBP (calcyclin binding protein)
- PHKB (phosphorylase kinase regulatory subunit beta)
- BPIFA1 (BPI fold containing family A member 1)
- ITCH (itchy E3 ubiquitin protein ligase)
- ASMT (acetylserotonin O-methyltransferase)
- CLIC4 (CLIC family member 4)
- NALF2 (NALCN channel auxiliary factor 2)
- ABCF1 (ATP binding cassette subfamily F member 1)
- ABCB9 (ATP binding cassette subfamily B member 9)
- DCAF6 (DDB1 and CUL4 associated factor 6)
- DSP (desmoplakin)
- CTSD (cathepsin D)
- ZSCAN18 (zinc finger and SCAN domain containing 18)
- ANGPT2 (angiopoietin 2)
- BAIAP3 (BAI1 associated protein 3)
- TIPARP (TCDD inducible poly(ADP-ribose) polymerase)
- CCDC170 (coiled-coil domain containing 170)
- HOXB8 (homeobox B8)
- LHFPL6 (LHFPL tetraspan subfamily member 6)
- PRY (PTPN13 like Y-linked)
- ATP8B2 (ATPase phospholipid transporting 8B2)
- ZNF79 (zinc finger protein 79)
- ETF1 (eukaryotic translation termination factor 1)
- HOXD10 (homeobox D10)
- LINC01565 (long independently transcribed non-coding RNA 1565)
- APOC4 (apolipoprotein C4)
- CPNE6 (copine 6)
- CLCNKB (chloride voltage-gated channel Kb)
- ABCF3 (ATP binding cassette subfamily F member 3)
- EEA1 (early endosome antigen 1)
- KDSR (3-ketodihydrosphingosine reductase)
- CALM1 (calmodulin 1)
- FKBP4 (FKBP prolyl isomerase 4)
- ASGR2 (asialoglycoprotein receptor 2)
